Organism: Homo sapiens
Source: Enrichr library LINCS L1000 Chem Pert
Set type: genes differentially expressed after treatment with a drug or compound
Resource: https://clue.io/

Up-regulated or higher (44):
CDHR1 ADRB3 MELK ESR1 LAP3 ERAP1 ZSCAN16 REEP5 HOMER2 ARID5B ADH5 GBE1 CCR9 CLDN7 PTK2B JPT2 IQGAP1 ZSCAN12 CEP85 SMC1A CACNG5 SYK APBB2 SYNGR3 SH3BP5
HNF4G ZZEF1 BOP1 FAM149B1 APEH ZRSR2 CASP6 BHLHE40 ERLIN1 UBQLN2 AMACR SNCA ZYX HSPH1 ALDH18A1 ZPBP COPZ2 CDC45 FBXL12

Down-regulated or lower (21):
- ADRA1A (adrenoceptor alpha 1A)
- AP3S2 (adaptor related protein complex 3 subunit sigma 2)
- APOA1 (apolipoprotein A1)
- CAPZA2 (capping actin protein of muscle Z-line subunit alpha 2)
- CCNC (cyclin C)
- CHML (CHM like Rab escort protein)
- COX7C (cytochrome c oxidase subunit 7C)
- CPA2 (carboxypeptidase A2)
- CXCR5 (C-X-C motif chemokine receptor 5)
- DGCR6L (DiGeorge syndrome critical region gene 6 like)
- DSN1 (DSN1 component of MIS12 kinetochore complex)
- EPS8L1 (EPS8 signaling adaptor L1)
- HBB (hemoglobin subunit beta)
- HUS1 (HUS1 checkpoint clamp component)
- IL6ST (interleukin 6 cytokine family signal transducer)
- INSIG1 (insulin induced gene 1)
- KCND3 (potassium voltage-gated channel subfamily D member 3)
- MAPRE3 (microtubule associated protein RP/EB family member 3)
- NR2E3 (nuclear receptor subfamily 2 group E member 3)
- RETREG2 (reticulophagy regulator family member 2)
- ZNF451 (zinc finger protein 451)

Gene set: CPC010 MCF7 24H-BRD-K93229693-10.0
